Gene list: K562 MK-0752 100NM 24H
Species: Homo sapiens
Database: Enrichr library Sciplex Drug Perturbation Signatures 2025
Set type: genes differentially expressed after treatment with a drug or compound
Resource: https://jaspar.elixir.no/

Up-regulated or higher (500):
INTS7, CYTH1, CELSR2, KIF13A, LATS1, HBS1L, PUS7, RRAS2, TOMM70, MYO18A, SGMS1, LNX1, CIAO2A, GIGYF2, TOP3A, PROC, PPP6R1, WEE1, ZNRF1, RPL13A, ACER3, NFATC3, TXNRD1, ABL1, GLS2,
PITHD1, SNAP29, PCBD2, KNL1, ZYG11A, RAB6A, CEBPZ, NFATC2IP, NUP153, EEF1D, DOCK9, SSX2IP, RPS14, ABCA3, AGFG1, PLOD1, CSDE1, VMP1, SMARCC2, EHMT1, STIM1, PRKAR2B, RYK, RPAP2, ZBTB35,
TFPI, SLC39A14, PTPRA, PUS7L, PPP6R3, ADD3, ACTR3B, RAP1B, RC3H1, DGCR2, PARN, VDAC1, PRPF40B, IMMP2L, OPA3, SLC25A37, PPME1, SCAF11, CBFA2T3, CDT1, ASXL2, ABCA7, RAB31, MCU, CBFB,
RFWD3, RPS6KC1, SMAD2, TNIP1, NUP214, SDCCAG8, PMEPA1, WDR33, ERC2, USP47, UFD1, TBC1D8, SUSD6, CAMKMT, NBEAL1, RERE, RBBP4, HEMGN, STK35, NAP1L1, WT1, THRB, ESYT2, SOCS2, ACD,
ATXN2L, DHX30, ZHX3, ACACA, PTH2R, DDX39B, GCLM, PLEKHB2, OLA1, NUP210, DNMT3B, DENND5A, ANO6, DNASE1, MFSD12, LUC7L, SUCLG1, UHMK1, POLR3B, SLCO2B1, RMND1, RBM39, PHGDH, CPQ, SPINT2,
NCAPG2, DDIAS, BCAS3, KIF5B, E2F3, NUP62, ARID3B, SLC2A13, KLHDC4, MTHFD1L, MRPS18C, TMCO1, PPP1R12A, DCP1A, RIPOR3, SETD5, MINPP1, SSH2, RNF149, CCDC32, KIFC3, ILRUN, BABAM2, ARL15, NCAM2,
THOC2, PSMA5, SRSF9, TSEN2, CORO1C, USP4, NAA25, ATRN, TMEM217, DEAF1, MACF1, WDR43, DNAJC11, PNISR, KDM7A, SLC43A3, UNKL, SLC25A21, AARS1, CCDC47, RAB3GAP1, GTSF1, ITGB5, ZBTB38, PPP1R12B,
COX6A1, SCMH1, ATP11B, CDK19, BAZ2A, DNAJA3, PPP6R2, EDEM3, KMT2A, UBE3C, SH2B3, GALNT2, PLCD1, RHBDD1, CHLSN, TEAD1, GATA2, IGSF1, EMP3, ATP2B1, FAF2, ANKRD11, CPED1, PRKCB, VCF1,
ANP32A, AHDC1, GNAS, NFXL1, SLC25A13, MSMO1, IGF2BP1, GULP1, DCP2, TRAM2, ERC1, STXBP5, FRYL, SLC4A2, DYNC1LI1, SBNO1, RPF2, TTC17, PRKAR1B, PSMD5, KDM2A, GGNBP2, SRRM1, MEGF9, PRP4K,
RPS3, EML4, KIF18A, DSCAM, IDE, RCSD1, RLF, EPC1, ZCCHC8, DYRK1A, CD164, PTGES3, ATP6V0A1, SP3, RFX7, FCHSD2, TTC27, SLC44A5, R3HDM2, TANGO2, TANC2, DMXL1, TM2D1, MBNL1, MAN1A1,
LETMD1, MAP3K8, SOX6, RBM23, PDS5A, UBE2E1, SEPTIN6, E2F7, NETO2, UBE2D2, DLG1, EIF2B3, ZC3HAV1, PFKFB4, RBM6, PDS5B, ECI1, TAF13, CCT6A, SCO1, PISD, PDE3B, NF1, HDAC7, EZH2,
BTAF1, GNPDA1, PPIA, SEC16A, ORC3, ARIH1, PDIA5, WDR45B, CLTCL1, REXO5, UBR3, YES1, ROBO2, SLC11A2, KLHL5, TBL1X, LRP1B, TOM1L2, MSH3, PHC2, SACM1L, ST6GAL1, RAB22A, KLHL20, CNKSR3,
AK3, MYL6B, KIDINS220, PDE4D, TENT4A, WNT5B, CAP1, HIVEP1, ZNF609, EFTUD2, ZNF37A, DHX33, HUWE1, FBXL17, DHDDS, GSR, RAB10, LRBA, UGP2, NDC80, BCCIP, MACROD1, BICD1, EMC1, AP2B1,
PRDX2, STK38, SNX25, CRPPA, DEPDC5, BCOR, GSE1, SIK3, TUSC3, MTHFR, ATP5F1B, SERTAD2, GAPVD1, TNIK, RILPL1, RBFOX2, NFIA, CATSPERB, IGF2R, BCORL1, ATP6V0A2, FARP2, TRAF3, LRPPRC, TXNDC12,
KATNIP, CUX1, ERCC6L2, PROS1, AFF1, IBTK, NCKAP1, PIK3CB, BMP2K, LARP4B, LTAP1, CSTPP1, LIN28B, GNL2, ATM, ZNF638, GOLGA8A, AMBRA1, ZNF800, PAXIP1, SPAG9, ADAMTS14, PPFIA1, CACUL1, NCOA1,
GAPDH, COL15A1, MTA3, VRK1, MAP4, ZFPM2, TTL, MYO9A, NDUFV3, DEK, MBTPS1, ZNHIT1, TRAPPC9, EIF3D, ATG5, GALNT5, CCDC59, ADD1, COMMD1, TOP1, HECTD1, NKTR, CENPB, RFX2, RPLP1,
LYRM4, GPATCH8, ACTR6, DMD, GNAQ, TPCN1, PDE7A, KDM5B, DDX46, DDX10, UPF2, GPBP1L1, WDHD1, SSBP2, TXK, PLIN2, VAPA, EIF4E, RNF130, METTL15, IGHMBP2, KIAA0232, RPS6KA3, OXSR1, TAF12,
CUL1, MKI67, RAB1A, ARID3A, SMURF1, UGGT1, EPB41, FASN, CD2AP, PCDH9, GPR108, TTC28, NOL10, DCAF6, AGAP1, MOB1B, ABCC1, MPV17, SIL1, MUSK, VKORC1L1, SSBP3, ELAVL1, TMEM63B, MAP2K2,
BRF1, ABCC5, SNX29, CDH12, PHIP, HIPK3, SLC3A2, GDPD5, LRIF1, ZFYVE28, LARP1, PTPRJ, ZDHHC14, AK2, VPS54, OSBPL3, GTF2E2, PCM1, RNF115, REEP3, CREB1, PRKRIP1, PCNX4, ATXN2, STAT5B,
USP15, WIPF2, RAD17, SMC4, KIF20B, PDE4B, EIF4G3, XPO1, DNAJC6, MRPS25, UBA2, PTK2, HNRNPR, RUNX1, PRKAR2A, ITSN2, GLG1, UQCC1, SOD2, TBC1D9B, ZNF644, PPM1A, USO1, AK1, TRIM33

Down-regulated or lower (499):
RPS9, SUPT3H, FDFT1, BAZ1B, FGF13, MEIS2, CLIC4, GOT2, CANX, HERC2, ORC5, NDUFAB1, ATG2B, SHLD2, SLC39A11, FASTKD1, RNGTT, ATXN10, USP25, CDKAL1, NSMCE2, ATOSA, HLCS, NSD2, CLCN5,
TUBGCP2, LDLRAD3, TSPAN14, HP1BP3, SMARCAD1, MARCHF3, ATP2A3, CBX1, FAF1, RPL27A, CENPF, ZNF33A, MYO3B, WTAP, HSF1, SLC37A3, ACTN4, TAOK1, OGDH, RPL37A, CALU, SLC1A5, CTBP2, KMT2E, ATF7IP2,
PDCD11, ENO1, SLC30A5, LARP4, MMAB, CDCP1, KIF11, ASCC1, FLNB, NRF1, HSPD1, WARS1, EPRS1, RHOBTB3, PPHLN1, MCAM, PNN, PDIA3, RNF145, NCOA2, MDN1, TIMM23, ATL3, RNASE1, NUP160,
NEDD4L, BPTF, PXDN, CEP290, RFC2, PARP1, VCP, XRCC5, GSPT1, GATAD2B, ZNF804B, MGME1, PTPN2, COXFA4, SPG11, SMC6, CDK13, GFPT1, SRMS, QKI, SH3BP5, SNX9, NT5DC3, TBCK, DNAJC5,
PTPRC, ZEB2, WDR1, YIF1B, SON, USP3, IL23R, SELENOF, ERI1, RPL7A, RSRC1, MPG, NFIB, RTF2, MCM7, HMGCS1, USP48, ZNF292, TTF1, CLNS1A, CALR, MAML2, ARHGAP6, PPP1R21, SPRED2,
FDPS, CAMTA1, TRIM4, COMT, BRCA1, ELOVL6, CMBL, SEC23A, PKM, HMGA1, TIMP1, CALN1, IPO9, CYB5R4, PDE8A, CDK12, ESYT1, REV3L, ATG7, TIAL1, MVD, ELOF1, PRKD3, EARS2, HIP1,
UBA52, USP7, ARHGAP11A, MBNL2, MAPK14, FARSA, GDA, YARS1, CTSH, RAPGEF2, ECSIT, SRSF4, DIP2B, TPM3, NR2F6, RUSC2, ENPP3, UBB, USP32, WSB1, ARHGAP21, DPY30, SCYL2, PRKDC, PRPSAP2,
CTNNAL1, SFMBT2, SLC9A8, SCAI, SYAP1, MTX2, NLK, MCM9, TTC7B, GPBP1, CENPP, EIF4G1, EXOC4, MFSD8, ZRANB3, VTA1, RPS12, PSMD14, RANBP10, EIF5AL1, ADGRV1, CNOT4, BRCA2, SCARB1, ABL2,
FBXL20, DAPK1, ETV6, RICTOR, LCORL, CDK7, SETX, RALA, NFAT5, LARS1, NFYC, PABPC1, CAPN2, ARHGEF12, WWC2, ZCCHC7, MARK3, DYNC2I1, FLNA, SF3A2, RPS6KA5, CREB5, HSP90AA1, NR2F2, PRKCA,
RPL28, MBOAT7, EIF3I, PICALM, POLR3E, ZNF789, GABPB1, CHD4, NR3C1, CHCHD3, GATAD1, SESN2, MBTD1, TMOD3, POM121C, PRAME, SLC38A9, SNRPB, PLCL1, TGOLN2, PKN2, UBAC1, DIAPH1, APBA2, SMC1A,
HSPA5, SREBF2, ZNF425, WDR70, TUBB, CFLAR, RPS16, SSBP1, TCEA1, CENPE, PITPNA, OCIAD1, ACSS2, STMN1, MECR, LDLR, JAK1, SRRM2, CPEB1, OGA, ERICH1, KIF2C, TCF12, KHDRBS1, UBA6,
UBA1, RRBP1, SEC13, PCMT1, NQO2, ATAD2, UBE2I, SETD2, MBD4, SLC35F2, MAPKAP1, PSMA1, BRD4, VEZT, ACTR2, AFG3L2, SRBD1, KPNB1, COG7, RASSF1, LIMS1, FAM168B, ECPAS, CBR4, ATP11C,
CHST11, ATP6V1A, LRP10, CCDC88A, LRRC8B, PDXK, SIPA1L3, BIRC6, FAM3C, RTN4, UQCRH, CPNE8, STX12, ATF6, FLOT2, CCDC91, MAP3K4, SPRED1, ACSL4, GEMIN5, PRMT3, MLLT10, RPS7, AP3B1, SLC35D4,
CTDSPL, PPIG, DNAJC7, RAB8B, ZFYVE9, TRPM7, MED13L, ZNF431, MMS22L, CHD9, MAP3K20, ELL2, MAP4K4, HEATR1, WASL, DENND4A, BCAT1, NIN, SLC38A1, NMU, UBAP1, POGZ, KDM4C, ZC3HC1, MARCHF6,
SPTLC2, ATP2A2, RPL15, RPL3, PTPRS, ZNF318, ASPM, VTI1A, TAGLN2, PTPN7, GATB, PPP1R9B, RPL19, RPL30, IQGAP1, ACAP2, UTP6, CEP135, ACLY, NDE1, VPS13D, CDYL, ELF2, YWHAZ, IRF3,
RPS28, HSDL2, BTBD7, FBXO11, LAMP2, TMBIM6, NHP2, REV1, FAM13A, PFDN1, CHKA, UBE3A, DFFA, TIAM2, VCL, TEX10, MTMR3, PAN3, MACO1, SEC11A, JMJD1C, MRTO4, ELP2, TSPAN5, TENM1,
FBXW8, THEM4, TRIM38, MICU1, NR6A1, HNRNPL, ZNF326, HMBOX1, NUMB, ZNF207, RCOR1, RPL6, RO60, RHOH, BUB1, INTS10, DMGDH, DNAH14, ATAD3A, DIAPH3, TRA2B, CLTC, HSP90B1, XPO7, GART,
CMTM4, PDXDC1, ATP5MF, RARS2, TRIM24, ZNF121, MAN1A2, SOX5, ALDH1A2, ADCY7, POU2F1, TMEM41B, ACSL3, CKAP5, BCL2L1, NGLY1, PRELID2, CREBBP, SAMD4B, DCAF7, HSPA9, MICU2, SMYD3, GPHN, CENPK,
WDFY2, CD55, CASP8AP2, SSR1, ZNFX1, FHIT, SLC19A1, RAD54L, SAMSN1, RAB2A, CIZ1, USP6NL, UBE4B, RPL11, EIF3H, UBE2E3, PLCB1, RNF169, GLYAT, ABO, RPS8, STX3, CCAR1, NOL4L, SYNGAP1,
BAZ1A, MFGE8, KRT8, TXNIP, CLASRP, AHCTF1, MBD5, GAB2, COTL1, GPHRA, SERPINA2, TUBA1C, ATP2B4, PELI1, SMG6, RPL35, RPLP0, RHBDD2, WDFY3, RPS11, STIP1, ZNF106, SLC9A1, EXOC3L2
